Organism: Homo sapiens
Source: Enrichr library HDSigDB Human 2021
Set type: gene signatures collected for Huntington's disease research
Resource: https://www.hdinhd.org/

Genes (54):
ADORA2B, ADSS1, ATF7IP, CATSPERE, CCDC80, CD72, CFAP20DC, CNTNAP5, CYP2A13, CYP2A6, CYP2A7, DNAH6, DPY19L1, DUBR, DYNLT1, ENTPD4, FAM163A, FANCG, FGGY, FLNB, GDPD3, IDUA, INTS7, IQGAP2, KCNN2,
KLK6, MAS1, MIR485, MIR665, MIR668, MLEC, MNS1, NAT8, NAT8B, NKX2-8, NT5DC3, OBSCN, PCDHB3, PCDHB4, PCDHB5, PLA2G4E, PLXDC1, RASGRP3, RPS3A, SERPINA3, SLC35F3, SLC37A4, SPP1, STK10, SYCP3,
TMEM181, TMEM254, TRAPPC2L, WDFY1

Set: Genes Up-Regulated In Expression In Striatum Of 90 D HdhQ111 HD Mice With mGluR5 Null Background GSE50379
Study: GSE50379
